# miR-148a B lymphocytes GSE75809

Organism: Mus musculus
Source: Enrichr library RNA-Seq Disease Gene and Drug Signatures from GEO
Set type: genes differentially expressed between conditions of a GEO RNA-seq study
Resource: http://www.ncbi.nlm.nih.gov/geo/

Up-regulated or higher (496):
5031439G07Rik 9430015G10Rik Washc4 Abca3 Abhd2 Acat2 Acd Acly Adcy6 Add3 Adgre5 Adgrg6 Adgrl1 Aff1 Aff4 Agpat3 Ahnak Aldh2 Als2 Ankrd10 Anxa11 Apobec3 Arf6 Arhgap21 Arhgef18
Arl5a Arl5b Arpc1b Ash1l Ass1 Atf7 Atg16l1 Atm Atp11c Atp9a Atr Atxn7l3b Avil B3gnt2 B4galnt1 Bag1 BC005537 BC021767 Bcl11a Bcl9l Bend4 Bmpr1a Bmx Bnip3l Brd1
Brd3 Brpf3 Brwd1 Btg2 Camk2n1 Capg Ccdc88c Ccnd2 Ccnt2 Cd24a Cd79a Cd79b Cdc34 Cdip1 Cdk6 Cdx1 Cebpb Cecr2 Cenpf Cep170b Cgn Chd9 Ckm Cnbd2 Cotl1
Creb1 Crip1 Crk Csde1 Ctnna1 Ctnnb1 Ctps2 Cx3cl1 Cxxc5 Cyria Nopchap1 Tmem131l Ddhd1 Ddi2 Ddt Ddx17 Ddx5 Degs1 Dennd6a Dgkd Dhx40 Dlgap3 Dusp2 E2f1 Ebf1
Eef1a1 Eef2 Efr3a Egln1 Ehd1 Eif3f Eif4a1 Eif4a2 Eif4ebp2 Eif4g2 Elf2 Eml4 Enah Entpd5 Ephb4 Epm2aip1 Erap1 Erbin Erdr1x Ero1b Etnk1 F11r Fam167a Fam168a Washc2
Fam91a1 Fasn Fau Fbxl20 Fgfr3 Fhip1b Fkbp5 Flna Fmo1 Foxk1 Foxp1 Fras1 Fus Gan Gga2 Gid4 Gigyf2 Gk5 Glul Gm10259 Gm10275 Atp6-ps H2-T27 Rps18-ps5 Gm15427
GM15662 Gm20605 Gm28661 Zbed6 Gm42715 Gm5148 Gm5537 GM9864 Gnas Gnb2 Golm2 Gpbp1l1 Gpd1l Gramd2b Grhpr Gse1 Gucd1 Gxylt1 H2az2 H3f3a H3f3b Heca Helz Helz2 Herc3
Hipk3 Hmga1 Hmga1b Hmgcs1 Hnrnpa0 Hnrnpd Hspg2 Ifi30 Ifngr2 Igfn1 Ighm Ikzf3 Il5ra Impdh1 Insig1 Insr Iqgap3 Irag2 Ireb2 Irf1 Itpr3 Ivns1abp Jade3 Jak1 Jarid2
Jpt2 Jund Kansl1l Kdm2a Kdm4b Khnyn Kif1c Kif24 Klf2 Klf3 Klhl21 Klhl24 Kmt2c Kpna3 Kras Lacc1 Lamc1 Laptm4a Laptm5 Ldhb Lima1 Lims1 Lmcd1 Lrrc42 Lrrc58
Ltb Ltbp4 Luzp1 Ly6d Ly6e Ly75 Lyn Macf1 Map4k2 Mapk8 Mau2 Mbtd1 Mcl1 Me3 Mef2d Mgll Mib1 Mical3 Mid1 Mier3 Miga1 Mlxip Mpc1 Mtr Mtss1
Myc Myo1c N4bp2 Napsa Ncoa6 Nedd4 Nedd4l Nfat5 Nfib Nfix Nfkb2 Nfkbia Nfkbid Nlgn2 Noct Nop53 Notch1 Notch2 Nphs1 Npr2 Nr1h2 Nr2c2 Nsf Pabpc1 Paip1
Paip2b Pan3 Pank3 Pax5 Pcgf3 Pdgfa Pdk1 Pfkfb3 Pgap1 Pgls Phtf2 Pik3ca Pim1 Pim2 Pitpnm1 Pitpnm2 Pkn2 Plagl1 Plcb2 Plekha1 Plekha8 Pmaip1 Pml Pmm1 Pnpla8
Polg Polr1b Pom121 Pou2f2 Pou6f1 Ppp1r16b Ppp1r3b Prkcb Psd Ptp4a2 Ptprj Ptprs Pwwp2a Ifi213 Qser1 Rab3gap1 Rab5c Rack1 Ralgps2 Rasa2 Rasgrp2 Rassf3 Rbmx Rc3h1 Rcbtb2
Rcor1 Reep5 Rel Rere Rest Rev3l Rnf157 Rnf169 Rnf2 Rnf4 Rnf44 Rock2 Rpia Rpl10a Rpl11 Rpl12 Rpl14 Rpl15 Rpl17 Rpl18a Rpl21 Rpl23a Rpl26 Rpl27a Rpl28
Rpl31 Rpl32 Rpl37 Rpl37rt Rpl4 Rpl5 Rpl8 Rplp2 Rps10 Rps12-ps3 Rps13 Rps16 Rps16-ps2 Rps17 Rps20 Rps26 Rps27a Rps29 Rps3 Rps3a1 Rps5 Rps6 Rpsa Rras2 Rreb1
S100a10 S1pr1 Sacs Sall1 Sars2 Sash1 Scarb1 Scn5a Scn8a Sema4b Serinc3 Setbp1 Setd1b Setd7 Sfmbt1 Sgip1 Sh2b3 Shtn1 Sik1 Ski Skil Slc25a36 Slc30a4 Slc38a2 Slc38a6
Slc43a1 Slc5a3 Slc7a1 Slco1a6 Smad5 Smarca2 Smarcd2 Smg1 Smug1 Smurf2 Snap29 Snx9 Sorl1 Spib Spint2 Sppl2a Sptb Srsf2 Ssh1 Stard4 Stard5 Stat5b Stat6 Stk38 Stmn1
Suco Swap70 Syk Syne2 Syngr1 Sypl1 Taok1 Tcf12 Tes Tet3 Tfdp2 Tgfbr1 Tgif1 Tkt Tmem131 Tmem245 Tmem64 Tmem72 Tmppe Tnfrsf19 Tnks2 Tnpo2 Tnrc18 Tnrc6b Tpt1
Tpt1-ps3 Trp53i11 Trp53inp1 Tsc22d2 Tsc22d3 Ttc3 Ttll4 Ttn Tut4 Ubap2 Ube2h Ube2j1 Ube2r2 Ube2z Ubn2 Ubxn2a Ugcg Usp22 Utrn Vamp3 Vcl Vezf1 Vps13b Wdfy1 Wdr12
Wee1 Wnk2 Wnt10b Ypel2 Ythdf3 Zan Zbtb10 Zbtb37 Zc3h7b Zdhhc20 Zfp367 Zfp36l1 Zfp516 Zfp518a Zfp575 Zfp652 Zfp706 Zfp871 Zmiz1 Zmynd11 Zfp740

Down-regulated or lower (496):
Aars1, Abce1, Abhd6, AC133103, Acin1, Aco2, Acsl4, Acsl6, Actb, Actg1, Actr2, Actr3, Adam10, Adcy7, Akap8, Akr1a1, Aldh18a1, Aldoa, Anapc1, Anp32a, Anp32b, Anp32e, Arcn1, Arf1, Arf3,
Arf4, Arhgap11a, Arhgap30, Arid3a, Arl6ip1, Arl8b, Arpc2, Arpc4, Atf4, Atic, Atp2a2, Atp5f1a, Atp5f1b, Atp5f1c, Atp5pb, Atrx, Atxn2l, Azin1, Baz1a, Baz1b, Bcap29, Bcat1, Bsg, Btk, Bub1b,
Bzw1, Bzw2, Sp140l2, Cacybp, Cad, Calr, Calu, Camk2d, Cand1, Canx, Cap1, Caprin1, Capza1, Cbx3, Cbx5, Ccdc47, Ccna2, Ccng1, Cct2, Cct3, Cct4, Cct5, Cct7, Cct8, Cd19,
Cd22, Cd36, Cd37, Cd52, Cd74, Cdc42se2, Cenpe, Cfl1, Chd4, Chordc1, Clic4, Cltc, Cmah, Cnbp, Cnot6, Cnp, Copa, Copb1, Copb2, Coro1a, Cpd, Creld2, Csnk1a1, Ctsc, Ctsz,
Cxcr5, Cyfip2, Cyrib, Cyth4, Dap3, Dars1, Dcp2, Ddb1, Ddx21, Ddx39b, Ddx3x, Dek, Denr, Dhx15, Dhx9, Dmxl1, Dnaja1, Dnajb11, Dnajc3, Dnajc7, Dnajc9, Dnmt1, Dock8, Eif1, Eif1ax, Eif1a,
Eif2s1, Eif2s2, Eif2s3x, Eif3a, Eif3b, Eif3d, Eif3e, Eif4b, Eif4h, Eif5, Eif5a, Eif5b, Elk4, Eno1, Eno1b, Eprs1, Eps15, Erp44, Etf1, Ezh2, Fam107b, Fam120a, Far1, Fcrl5, Fkbp4,
Fmr1, Ftl1, Ftsj3, Fubp1, G3bp1, Ganab, Gapdh, Gars1, Gdi2, Ghitm, Glud1, Gm10123, Gm13394, Gm15459, Gm28438, Gm29216, Gm4735, Ahcyl, Gm5641, Rps27a-ps3, Gm9531, Gmfb, Gnb1, Gnl3l, Gnpat,
Got2, Gpd2, Gpr55, Grb10, Grn, H2-Aa, H2-Ab1, H2-Ea, H2-Eb1, Hcls1, Hdac1, Hdgf, Hdlbp, Hells, Herc1, Herpud1, Hip1, Hivep1, Hivep3, Hmgb1, Hmgn1, Hmgn2, Hnrnpa2b1, Hnrnpa3, Hnrnpab,
Hnrnpc, Hnrnpf, Hnrnph1, Hnrnpk, Hnrnpm, Hnrnpu, Hnrnpul2, Homer1, Hsp90aa1, Hsp90ab1, Hsp90b1, Hspa4, Hspa5, Hspa8, Hspa9, Hspd1, Hspe1, Hsph1, Hyou1, Iars1, Idi1, Igkc, Igkv1-88, Igkv17-127, Incenp,
Ipo5, Itga4, Itgal, Kars1, Kctd12, Khdrbs1, Klhl6, Kpnb1, Larp1, Lars1, Lars2, Lbr, Lcp1, Ldha, Lig1, Lnpep, Lrrc59, Lsp1, Macroh2a1, Maged1, Manf, Map4, Map4k1, Mbnl1, Mcm2,
Mcm3, Mcm5, Mdh2, Mef2c, Metap2, Mki67, Mlec, Morf4l1, Morf4l2, Mrfap1, Msn, mt-Atp6, mt-Co1, mt-Co2, mt-Co3, mt-Cytb, mt-Nd1, mt-Nd2, mt-Nd4, mt-Nd5, mt-Nd6, Mtdh, Mthfd1, Mthfd2, Mtmr14,
Mtpn, Mybbp1a, Mycbp2, Myo1e, Mzb1, Naa15, Nampt, Nap1l1, Nars1, Nasp, Nbea, Ncbp1, Ncf1, Nek7, Nfe2l1, Niban3, Nme2, Noc2l, Nolc1, Nop56, Nop58, Npm1, Nsmaf, Nsun2, Nucleolin,
Odc1, Ogdh, P4hb, Paics, Pcbp1, Pcbp2, Pck2, Pdap1, Pdia3, Pdia4, Pdia6, Pebp1, Pfkp, Pgam1, Pgd, Pgk1, Gpi1, Pkm, Plaa, Plcg2, Pld4, Plek, Pnn, Ppia, Ppib,
Ppid, Ppm1g, Ppp4r2, Ppp6r1, Prdx1, Prmt1, Prpf40a, Prpf8, Prps1, Prrc2a, Psap, Psat1, Psma4, Psmb8, Psmc6, Psmd1, Psmd12, Psmd14, Psmd2, Psme3, Ptbp1, Ptma, Ptpn11, Ptprc, Ptprcap,
Purb, Qki, Rac2, Rad21, Ran, Rapgef1, Rassf4, Rb1, Rbbp7, Rbm25, Rbm3, Rbpj, Rcc2, Rfx7, Rock1, Rpa1, Rpl13a, Rpl22, Rpl23a-ps3, Rpl3, Rpl7, Rpl7a, Rpn1, Rps2-ps10, Rps2-ps13,
Rps24, Rps4x, Rps6-ps4, Rps9, Rrbp1, Rrm1, Rrm2, Rsl1d1, Rtn3, Rtn4, Samd9l, Sars1, Scaf11, Sdf2l1, Sec31a, Sec61a1, Senp6, Sephs2, Serbp1, Serp1, Set, Sf3b1, Sf3b2, Sfpq, Sh3bgrl,
Sh3bp5, Sh3kbp1, Shisa8, Shmt2, Skp1, Slamf9, Slc25a5, Slc3a2, Sltm, Smarca5, Smc1a, Smc2, Smc4, Sms, Snx5, Sp110, Spcs2, Spcs3, Srebf2, Srrm2, Srrt, Srsf1, Srsf3, Ssb, Ssr1,
Ssr3, Ssrp1, St13, St8sia6, Stip1, Stk4, Stt3a, Stt3b, Sub1, Supt16, Surf4, Suz12, Szrd1, Taf15, Tagln2, Tars1, Tbl1xr1, Tcea1, Tcp1, Tfrc, Timcc, Timm23, Tln1, Tlr9, Tmed2,
Tmed7, Tmem123, Tmsb10, Tmsb4x, Tnfrsf13c, Tomm70a, Top1, Top2a, Tpr, Tram1, Trnt1, Tuba1b, Tubb5, Txn1, Txndc5, Txnrd1, Uba1, Uba2, Ubb, Ube2d3, Ube2s, Ubr5, Ubxn1, Ugdh, Uhmk1,
Uso1, Utp3, Vcp, Vdac2, Wapl, Wdfy4, Wdr31, Wipf1, Xbp1, Xpo1, Yars1, Ybx1, Ybx3, Ywhab, Ywhag, Ywhaz, Zbtb32, Zc3h15, Zmpste24, Zfp106

Study: GSE75809
